Organism: Homo sapiens
Source: Harmonizome dataset LINCS L1000 CMAP Chemical Perturbation Consensus Signatures
Set type: small molecule perturbation
Association: gene-small molecule associations by differential expression of gene following small molecule perturbation
Measurement: gene expression by L1000 assay

Increased expression (269):
CCL22, PDE6G, SLC5A5, TGIF2, PADI1, SNAI1, RFTN1, SERTAD3, NOS1, TRAF1, IL21R, FLVCR2, JAM2, RFX2, PYY2, MSI1, N4BP3, WDR55, RPS10, TEX13B, ATP7A, SLC7A6, MYCNOS, PRDM12, TBX10,
MAP3K19, DNAAF11, IL22RA1, EDA2R, C11orf16, FRMD1, POLG2, LTA, ATP8B2, MARCHF6, KCNH4, FOXC1, HS6ST1, COPZ2, PKD2L1, TOM1L2, AKAP13, DONSON, TULP1, TRIM5, ID3, SLC1A3, STARD13, OBSCN, MAB21L2,
EBI3, H2AC13, CAD, PHKG1, HTRA2, MAP4K1, GPR37L1, H2AC14, HNF1B, RHOH, SIT1, TLK1, GMIP, MELTF, ANKRD26, TRAF4, ADPRH, DENND6B, KCNIP2, PAM, HAND1, C22orf31, CCL17, BCAS4, CDKL2,
DOC2B, PMS2P5, SERHL2, IFI44, GNB3, PHAF1, NPY6RP, POSTN, PRB3, NKX6-1, DDX60, SCD, SLC66A3, KDELR1, PHF7, CALCRL, RUNX3, CHGB, ETHE1, WDR4, BATF3, TBC1D2, ANKFY1, ABCA4, DOCK1,
MKRN3, ALDH18A1, GFUS, S100A4, CDK6, BICDL1, PRB1, PRPF40A, FSTL3, RGS1, PDZK1, ALS2CL, H1-4, IHH, PPP1R13L, CACNA1F, MYL9, SPTLC2, RNF39, BTNL8, TUBA4B, BTNL3, PSG7, PLXNA3, HOXB1,
DOCK2, SLC6A7, ITGB2, DDX31, LIMD1, HNRNPUL2, HR, FCER2, PRMT7, TSPY1, LOX, PSG5, ELN, CARD14, DUSP10, DLX6, SCN5A, H1-3, DSE, IFI30, PRB4, ATP5PO, SLC43A3, DBH, CD80,
FGF6, ZNF324B, VIPR2, SPAG8, TPSD1, OR2H1, FBLN5, GRIN1, LYPLA1, CEACAM4, MAP3K12, ART1, SPPL2B, HSPE1, RASGRF1, MED12, IBA57, MRPL34, GIP, ABCD1, SEM1, EPPK1, CCNK, POU2F2, MST1R,
HDAC11, MREG, ALDH3B2, MMD, APAF1, EPCIP, TTPAL, CD37, PEX5, DUSP2, PTGIR, ABR, NR2C2, KCNAB3, SAMD4B, LINC01260, PAICS, SCCPDH, RAB40C, OXTR, KCNC3, IFI44L, PER1, LHX6, IL17RC,
CTSC, MYO9B, SH2D1A, RB1, ZBTB32, MT4, STAT2, SLC13A4, NEUROG1, ABI2, MGAT4B, PNPO, PCDHB12, MYO1E, RAB5IF, NEK9, NT5C3A, DNAH3, SLC6A4, TMEM143, TMEM259, UIMC1, ARMCX4, CD1B, RGS10,
LMX1B, ADCY7, DLEC1, BPY2, SLC2A5, OTOF, PDCD6, DHX58, ACKR2, L1CAM, SMARCA5, RAB3IL1, TRAK1, PYY, RAD50, ENDOD1, PRR4, APOC1, RPL12, LAPTM5, CRYGC, BARX2, ITSN1, VIPR1, BMPR2,
ARHGEF38, DCAKD, CACNB1, OR10H1, BBOF1, ADAM11, EIF5B, TNFRSF4, CDA, ZBTB7B, MATR3, SLC66A1, MN1, SFTPC, CHPF2, TP53, IRF5, TRIM25, WNT8B

Decreased expression (254):
CYRIA, LPA, S100A6, CTAGE1, S100A12, TLR8, ARG2, RERGL, TRIM44, MSRA, TBK1, MFSD1, P2RY13, CPQ, AOAH, CCND1, DPYSL4, DPM3, PTGDR, SCGB1D1, TXK, MOG, RNF144A, TAS2R16, PRSS16,
RNPS1, AGO1, MMUT, GRM7, IL18RAP, ZNF695, ADGRA3, DIAPH3, FOLH1B, TXLNA, TNMD, ZFPM2, PRRG4, DENND2D, THNSL1, PRF1, MTMR8, CD63, CCDC121, EXT2, ZNF287, THPO, KCTD3, PID1, PIMREG,
KAT6A, ECHDC2, FPR2, MYL6, GPX5, TBC1D30, TSPAN14, EIF3D, UBXN6, AP3M2, CSN1S1, RASA2, KCNV1, ST8SIA3, IFNA5, SFI1, CYP7A1, ZNF257, PIK3C3, FAM204A, CADPS2, PPP1R9A, OTOR, TMPRSS11E, GSAP,
RIPOR2, KLF2, PYHIN1, SLC61A1, SERPINB1, PTP4A2, NLRP3, NAV3, KLRF1, UGT8, CFL1, DKFZP586I1420, RAB36, GRIN2B, PEX5L, MPPED2, MOBP, MARCHF8, GNAZ, USP22, XRCC6, UROD, TRPC5, TRIT1, LONP2,
KPNA1, BCHE, DDX43, CD320, ZNF492, PCCA, KCNB1, VPS8, LASP1, SPO11, TBC1D9, PLA2R1, GLS2, IDO1, TSBP1, PEG3, ZNF780B, G6PC1, RAG1, HS3ST3B1, ERLIN2, CADPS, PPIE, NR0B1, ESYT1,
SLC2A4, CNKSR2, THADA, OLFM4, ANKRD34C, AFG3L2, NCAM1, FOXA1, SHTN1, TMEM109, FAAH, RAC1, FAM135A, JUP, KIAA0319L, ZSCAN31, MED8, PF4V1, FECH, RAVER2, NMBR, ST3GAL6, HPS4, SUN2, GGA1,
EIF2B1, RTN3, ZNF674, CEACAM8, CMAS, MMP8, MAGIX, ARHGAP6, ULK2, H2BC21, GZMB, TMEM144, TPMT, OR2W1, DET1, KERA, ZNF135, TMEM186, VPS37C, KNL1, LRRTM4, SLC14A1, ST18, SLITRK3, RRAGC,
DHRS7B, XKR8, CST7, ACP3, PDZRN4, ARHGAP22, RPRM, CYP4F3, PARL, ELAVL4, FN3KRP, VEGFA, YES1, FAABTP, PYROXD1, RFC4, RABL3, B3GALT2, MYLK, GSC2, PMAIP1, MAN2A2, TRIB2, PPEF2, GZMA,
ADCYAP1, LMF1, PCYT1B, NID2, TNFRSF1A, KLRK1, SELENBP1, ANAPC5, BMP8B, ZMYM1, HGFAC, KRTAP4-7, GZMK, TMEM134, DENND1B, KCNJ2, COPZ1, GNAT3, IFNA16, CKAP4, SPTA1, BSDC1, KNOP1, TMEM254, RRN3,
BRS3, IL1RN, PLA2G12A, RMDN3, KAT5, EHD3, GTPBP10, ATP5F1A, KIAA0408, LEPROT, GINS3, HOXD13, FBXO7, RNF41, TXNRD3, MCM3, OLFML1, RAB26, VPREB3, CDH4, PHLDA1, ZNF24, ADCY10, IGF2R, RBPJ,
NINJ2, SCAMP5, TRPS1, ZER1

Gene set: BRD-K01022714
